Organism: Homo sapiens
Source: Enrichr library LINCS L1000 Chem Pert
Set type: genes differentially expressed after treatment with a drug or compound
Resource: https://clue.io/

Up-regulated or higher (102):
ASMTL XBP1 RAD50 CACNA1D TAF1A TF ZNF83 JPT2 UBQLN2 RAP1GAP ACSF2 ALDH2 P4HA2 LAP3 EI24 ATXN10 INKA2 NPAS2 DCAF10 ODR4 CALU NOX4 LSM14A CEP104 SZRD1
GLP2R CCND2 CARMIL1 DTNA TAFAZZIN MVB12B DNAAF2 CACNG4 APOE TCF12 FMO2 COPZ2 SMYD3 INTS3 GPR22 GPR107 PPP2R5D MTMR7 DTX2 DSG2 TBC1D1 AMDHD2 SMC1A PLSCR1 ADH5
FOXF1 MAP7D1 KDM5B IKBKB PHKB BATF P2RY14 EMC7 SYK PARP2 HOMER2 ZNF821 BTN2A2 CFH COPZ1 SH3BP5 CLDN7 C1orf116 CHD8 UBE2C ATP11A SORBS3 KYAT3 DPM2 NPHP4
ARID5B AQP1 TMEM144 CACNG5 CDC25C UTP14A TCP10L KDM6A CYP1A2 AP2S1 HAVCR1 HEMK1 KRT10 CERS4 BTBD7 ADAMTS7 ASAP2 HNF4G IFNGR1 ADCYAP1 SLC27A3 FAM174C ATP5F1D CD44 ATP6V0A1
DYRK2 KDM4A

Down-regulated or lower (60):
- QTGAL (queuosine-tRNA galactosyltransferase)
- AP1S1 (adaptor related protein complex 1 subunit sigma 1)
- OXCT1 (3-oxoacid CoA-transferase 1)
- BMAL1 (basic helix-loop-helix ARNT like 1)
- BOP1 (BOP1 ribosomal biogenesis factor)
- KRT31 (keratin 31)
- ARHGAP15 (Rho GTPase activating protein 15)
- CBLB (Cbl proto-oncogene B)
- DLG3 (discs large MAGUK scaffold protein 3)
- LSR (lipolysis stimulated lipoprotein receptor)
- ASGR2 (asialoglycoprotein receptor 2)
- ASF1A (anti-silencing function 1A histone chaperone)
- ENPP1 (ectonucleotide pyrophosphatase/phosphodiesterase 1)
- CRIM1 (cysteine rich transmembrane BMP regulator 1)
- C2CD2 (C2 calcium dependent domain containing 2)
- FUBP1 (far upstream element binding protein 1)
- DDB2 (damage specific DNA binding protein 2)
- NTRK2 (neurotrophic receptor tyrosine kinase 2)
- PRY (PTPN13 like Y-linked)
- CCDC25 (coiled-coil domain containing 25)
- CRCT1 (cysteine rich C-terminal 1)
- GPR135 (G protein-coupled receptor 135)
- AGPAT1 (1-acylglycerol-3-phosphate O-acyltransferase 1)
- GATA1 (GATA binding protein 1)
- H2BC8 (H2B clustered histone 8)
- CNTLN (centlein)
- SUPT20H (SPT20 homolog, SAGA complex component)
- PKLR (pyruvate kinase L/R)
- DSP (desmoplakin)
- WNT6 (Wnt family member 6)
- STAT5B (signal transducer and activator of transcription 5B)
- IGHM (immunoglobulin heavy constant mu)
- EZR (ezrin)
- SEC61A2 (SEC61 translocon subunit alpha 2)
- CDC14B (cell division cycle 14B)
- RETREG2 (reticulophagy regulator family member 2)
- BAD (BCL2 associated agonist of cell death)
- HROB (homologous recombination factor with OB-fold)
- DCAF8 (DDB1 and CUL4 associated factor 8)
- DAXX (death domain associated protein)
- SNTB2 (syntrophin beta 2)
- DICER1 (dicer 1, ribonuclease III)
- ATP5MG (ATP synthase membrane subunit g)
- CDC42 (cell division cycle 42)
- FAM184A (family with sequence similarity 184 member A)
- ERG28 (ergosterol biosynthesis 28 homolog)
- DDX27 (DEAD-box helicase 27)
- CDKL5 (cyclin dependent kinase like 5)
- RPN1 (ribophorin I)
- AKAP13 (A-kinase anchoring protein 13)
- CENPN (centromere protein N)
- ATP5MJ (ATP synthase membrane subunit j)
- CEP135 (centrosomal protein 135)
- AP3S2 (adaptor related protein complex 3 subunit sigma 2)
- FBXO38 (F-box protein 38)
- MYL9 (myosin light chain 9)
- AFM (afamin)
- PSME2 (proteasome activator subunit 2)
- ASMT (acetylserotonin O-methyltransferase)
- CDK10 (cyclin dependent kinase 10)

Set: CPC006 NCIH508 6H-BRD-K28907958-11.1
